Ritonavir_NCI-H1792
Homo sapiens, Harmonizome dataset Tahoe Therapeutics Tahoe 100M Perturbation Atlas

Ritonavir perturbation in NCI-H1792 cell line (Tahoe Therapeutics)

Set type: drug perturbation
Association: gene-drug perturbation associations by differential expression of gene following drug perturbation
Measurement: gene expression by RNA-seq

Increased expression (100):
SIPA1L1, GLCCI1, HSP90B1, HIVEP2, PCBP2, ABTB2, ARHGAP5, AKAP12, VMP1, PABPC1, ITGA2, PHLDA1, NTN4, NR3C1, MAP4K4, EDIL3, SMAD3, SQSTM1, KYNU, RFFL, ADD3, UBE2H, SOD2, ANKRD17, CD55,
LAMC1, DCBLD2, ZBTB38, DOCK5, NRP1, AHR, TBL1XR1, FNDC3B, APLP2, ZC3H12C, KSR1, NAV2, DUSP16, BASP1, SCD, EPS8, MED13, INTS6, ERBIN, RPS6, STRN3, MKLN1, SKAP2, PALLD, ASXL1,
TMTC2, EXT1, ZNF638, OPTN, CCSER1, CD44, DOCK4, BIRC3, HSP90AA1, RNF145, ZCCHC7, GPRC5A, HSP90AB1, HSPD1, PRSS3, GAREM1, DSCAM, YME1L1, ARHGAP42, HUWE1, LOX, SH3RF1, MIPOL1, STK38L, GFPT1,
KMT2E, LIFR, RIOK3, HMGCS1, DHRS3, ARSJ, WWTR1, UTRN, RARB, TGM2, HNRNPA1, GPHN, RAB10, GALNT1, EEF2, NABP1, EIF4G3, EVI5, ZEB2, AVIL, ALCAM, XPO1, CLTC, RAPGEF2, LRPPRC

Decreased expression (100):
PDE4D SDK1 ITPR1 TMSB10 CDH13 FN1 AGAP1 GPC6 DPYD PSD3 TIMP1 NDRG1 APBB2 CXCL8 SERPINE1 GAPDH FTL NRG1 STC1 OSMR MT2A TBC1D22A FAM20C MTSS1 OXR1
ADAMTS6 NAMPT GBE1 GALNT18 RABGEF1 TRIO MEF2A TPT1 LRMDA LRRFIP1 S100A6 EGR1 IFI6 CAMK1D TNNC1 CFAP20DC JARID2 SLC41A2 MSRB3 DDIT3 USP34 COL7A1 NAV1 ZNF804A GRB10
STAT1 DIAPH2 TRPS1 ANK3 MX2 ASAP1 IER3 SLC6A6 ATG7 RNF213 WSB1 B2M DTNA TFPI2 CDK14 ZFP36L1 ERRFI1 RAB1A GLIS3 ITGBL1 UBR5 TAS2R14 MCL1 KMT2C SUPT3H
HDAC4 DNER PYGL ABCA1 CLMP CUX1 PTGS2 NAV3 ZBTB20 SUMF1 SYNJ2 MTHFD1L ESYT2 CACNA2D3 MRPS6 RALY RPL36 PRELID2 LOC102724023 ZMYND8 MMP14 PTPN12 PTMA ENOSF1 PRSS23
